LJP009 HEPG2 24H-vorinostat-10
Homo sapiens, Enrichr library LINCS L1000 Chem Pert

Set type: genes differentially expressed after treatment with a drug or compound
Resource: https://clue.io/

Up-regulated or higher (185):
H2BC12L, NHERF1, SPINT2, GNG7, LYSET, MLF1, NDNF, DNAJB1, ATG2A, HLA-E, SRGN, PRKAR2B, CITED2, TCTA, CSTA, SYT11, PLAAT3, RAB11FIP1, IFT27, CPM, ASCL1, TPD52, HLA-DQA1, RND1, SHC1,
TXNIP, MMP7, MTCL1, ID2, TMCO1, UCHL1, SCPEP1, TGFB1, HMOX1, CCNG2, LRPAP1, CCDC92, PFKM, IFIT1, FUCA1, CCND3, STXBP1, COL3A1, NEAT1, KRT7, UBE2S, DMXL2, FOXC1, PDLIM5, IFI6,
GM2A, IGKC, CALM1, CYLD, SLC46A3, ABCF3, IFI27, SKAP2, HMG20B, QPCT, CCL4, IRF8, ETV5, YPEL5, LDHB, JARID2, CRK, POP5, SQSTM1, GNAI2, SKIC8, RIOK3, PALLD, H2AC6, STX1A,
GOLGB1, TACSTD2, HECA, MYLIP, EGR1, COTL1, TRAFD1, CRISPLD2, MALT1, COL1A1, PPARD, HSPA2, RAD9A, CD9, ATP6V0D1, H2BC7, GSTP1, G6PD, CALCOCO2, SLC25A4, H2BC5, DNM1, NEU1, CASP9, H3C10,
GATM, PCSK1N, ATP6V0C, ZDHHC11, H2BC6, CFD, LBH, JUNB, BNIP3L, GRN, PTGDS, CPD, TPM2, SPINK2, H2BC12, ADGRL1, TUFT1, ASNS, CDKN1A, DUSP6, HSPA1A, FOXO4, GNS, CCDC28A, GPR137B,
MKRN1, TNFSF10, SPCS1, PTPN1, KRT17, POLR1D, CHMP1B, LIMCH1, SLC25A44, DRC9, ICAM1, NCALD, IER2, POSTN, GPATCH8, OAT, ATP10D, STAT1, H1-2, ALDOC, RUNX3, LGMN, HK1, BAMBI, IFI44L,
CARMIL1, DCTN3, CHGB, GALNT6, CDKN1C, ENPP4, SCGB2A2, RRAGD, ACP5, RAB29, EZR, RNF167, SERPINI1, TECR, ZBTB18, WDTC1, SKIC2, ACBD3, VIM, PSAP, ATP6V1D, DNAJC6, IER5, GNA11, TUBA4A,
MAPT, NOSIP, HEXIM1, H4C8, CAP1, BTG2, MAGEB2, FAM117A, SMPD1, PLA2G15

Down-regulated or lower (197):
ABLIM1, ACAA2, ACAT2, ADH1C, ADI1, AHSG, AKR1C2, ALB, ALCAM, ALDH3A1, ALDH5A1, AMBP, ANK3, ANP32B, ANXA1, APOA2, APOB, APOBEC3B, APOH, ARHGDIB, ASGR2, ASPM, ATIC, ATXN10, AUTS2,
AVEN, BCHE, BDH1, CAMK2N1, CAPN2, CASP7, CCNA2, CCND1, CD99, CDC25A, CDH19, CDK1, CDK4, CERS2, CFLAR, CLDN1, CNPY2, COL11A1, COL15A1, COL6A1, COL9A3, COMT, CYTL1, DCTD, DDX21,
DLK1, DUT, ECPAS, EPB41L4B, EPCAM, ERBB3, EREG, ERO1A, ETFB, ETS2, F5, FABP1, FABP5, FBN1, FERMT1, FGA, FGB, FN1, FOSL1, FST, GAS2, GASK1B, GBE1, GBP1, GGH,
GINS1, GPER1, GSTO1, HDDC2, HMGA2, HMGCS2, HNRNPA3, HOPX, HSPD1, IFI16, IFRD2, IGF2BP3, IGFBP1, IL1R2, IPO5, IRAK1, ITGB5, ITIH2, KIF11, KRT13, LAMB1, LAMC1, LEFTY1, LGR5, LRRC41,
MAD2L1, MAP4K4, MAPK13, MCM3, MCM4, MDK, MECOM, MRPL15, MRPS16, MUC16, MYO5C, NBN, NETO2, NID2, NMI, NSMAF, ORM1, PACSIN3, PAH, PAICS, PAK2, PALMD, PBK, PCLAF, PDLIM1,
PEG3, PGM1, PHLDA1, PLK1, PLOD2, POLE2, PON2, PPIF, RAD23B, RARRES2, RBP4, RCN1, RFTN1, RGCC, RGS5, RIOX2, ROBO1, RPL10, RRM2, RRS1, S100A10, S100P, SAMD4A, SCUBE2, SDC2,
SERPINA1, SERPIND1, SERPINF1, SHMT2, SINHCAF, SLC25A15, SLC27A2, SLC2A10, SLC39A8, SLC43A3, SLC7A11, SNTB1, SNX5, SORBS2, SORBS3, SPP1, SPRY2, SPTAN1, SPTBN1, SRM, SRPX2, STAT6, STEAP1, TF, TGFBI,
TGFBR2, THBS4, TLCD3A, TMEM97, TNNC1, TNS3, TP53, TPM1, TSPAN6, TTR, TYMS, UBE2C, UBE2E3, UFC1, USP7, WIPF1, WWP1, ZBED1, ZFP36L1, ZHX2, ZMYND11, ZWINT
